Organism: Homo sapiens
Source: Enrichr library RNAseq Automatic GEO Signatures Human
Set type: genes differentially expressed between conditions of a GEO RNA-seq study

Up-regulated or higher (250):
SNED1, CASP4, TRIM16, PPP2R2B, GPR39, TLN2, FILIP1L, GJA1, PAPSS2, PADI3, SCUBE3, BICD2, GNAO1, INHBB, CD59, PRAME, MICAL2, EREG, RP11-244H3.4, KRT7, SYTL2, RABL6, ARL14, SCG2, ARHGAP26,
CD82, GTF2IP23, MYLK, PLEK2, CES1, SEMA3A, CAT, MAMLD1, COL11A1, CLDN1, MINDY4, TPM1, NPTX1, SYNJ2, PLXNA1, LAMA4, RAP2B, GRIN2A, SOCS3, ACOT12, ADAMTS1, KCNK6, THBS1, CPA4, CD70,
PPL, SYT1, OPN3, FLRT2, PRDM8, IFT57, CETN2, SVIL, TCEAL1, DRD2, SAMD12, UBE3C, CD55, TRHDE, MMP2, SHH, INHBA, PRICKLE1, RAI14, PAPPA, GEM, ENC1, COX7C, IGFBP3, LAMA3,
MYPN, ZCCHC14, AHR, UBXN11, ROR1, SGK1, TRBC2, PRSS23, STAC, UHRF1, KIF24, DHRS7B, HS3ST1, EPHB2, ABC14-864958H18.2, RP11-291L22.9, RHOB, CDC42EP2, ADAMTS15, DUSP5, EBI3, F2RL1, ARL4C, CCNYL1, TMPRSS2,
RAB27B, LAMC2, CDH2, AMOTL1, DOCK4, TSLIG3A, F2R, FRMD5, PTGER4, CHD5, TSC22D2, IL32, CFAP206, ZNF132, MLPH, GPAT3, CFAP263, CDH18, TAPBPL, KIAA0319, SEC24D, ABCG2, TANC2, TIAM1, VPS53,
AKAP13, ZMIZ1, RFLNA, HAMP, AGR2, DKK1, FOS, FHOD1, SDC2, NRG1, MAP3K4, ANXA1, TNFSF9, TCTN2, NR2F1, CEP89, RAB31, ZNF503, WDR54, NGEF, SYTL5, SFXN5, ABCC2, FRMD6, CSTF2T,
ADRB1, MYH15, PTPRM, NTN4, HAS3, CDCP1, SPDL1, NAV1, FAM157A, SMOX, PCED1B, MDGA1, HAS2, SH3RF2, ANPEP, FOSB, AMIGO2, TSPYL5, EFNB2, PEG10, LONRF3, SPC24, CAMK1D, PODXL, RBPMS,
ARHGAP17, CORO6, ADGRG1, CDS1, EDN1, P3H2, CRISPLD2, PXDC1, AARD, ADORA2B, GUCY1A2, ST3GAL1, LTB, DCDC2, COXFA4L3, GDF10, SPOCK1, SNRPEP4, SAMD15, COL5A1, KSR1, CNTNAP3, CCN1, TRPA1, EGR1,
PTCHD1, EDIL3, CPEB2, COX6B2, WLS, NAV2, MEAK7, CACNA1G, COL21A1, GLA, RASL11A, TFPI, BEGAIN, SLC16A14, LIPG, CXCL1, ADRA1B, SEMA6B, DRD1, TNFAIP2, GATAD2A, HDAC9, CSGALNACT1, DPYD, KRT80,
ADIRF, ARPC3, IRS1, KIFC3, SLFN5, LNX1, TULP3, CLBA1, HMGA2, PMEPA1, EPHB6, GASK1B, NMT2, COL7A1, MYO1B, HECW2, NSDHL, ARSI, MEGF6, SPTSSB, SFRP1, CHST15, RIMBP3C, DOCK2, LPAR1

Down-regulated or lower (250):
PHLDB2, KLF7, SNRK, TMEM150C, MUC3A, TMEM87B, FRRS1L, ARRB1, SMARCD3, DDX60, C1QTNF12, NEURL1B, ACOXL, SLC4A8, EFHD1, REEP2, SCNN1B, KCNJ5-AS1, A4GALT, ALX4, IFIT3, CILK1, FCHO2, HSPA2, BNIP3,
NREP, SMO, DMTN, ALDH5A1, AVIL, C14orf132, MED12L, SMIM13, ALDH1L2, NPIPA2, FZD7, NEK4, VANGL1, NUDT19, HEYL, TMED10, RSF1, BORCS7-ASMT, IFIT1, ATP2B3, ARAP3, MXI1, SYT17, OASL, BTG2,
PNMA3, RMND5B, PTPN9, EN1, FSTL5, IFI6, PLAAT3, SORBS1, EPCAM, KLHDC2, IDH1, BEX2, ESYT2, KLHL13, C1orf115, ZBTB10, PARP11, DCAF7, SPC25, TLE2, NDST1, RP11-568K15.1, RP11-514P8.6, ARRDC4, KCNC1,
INSIG1, TYW3, TFCP2L1, HOXC12, TXNIP, NUPR1, MYCL, TMPO, OPRD1, CRKL, LIMS1, DBI, ALPG, OAS2, MMGT1, CA5B, AC092835.2, ANKRD46, CRACDL, RGN, TRANK1, HERC5, LIN9, EPHB3, SEPTIN3,
DEPTOR, RBM47, MARCHF8, NFATC2, PDK3, ANGPTL4, CDON, TSPAN1, ADAM23, TGFBR3, ATP1A3, SPARC, MAL2, FAXC, CLSTN3, AREL1, SBNO1, CLDN7, CEP85, NDRG1, SEMA5B, DGKE, SUSD5, VCP, DDIT4,
PPFIBP2, EHD3, EEIG2, IFITM1, CDK2, SLC25A30, TRIM14, ARMCX1, EFHD2, PSAT1, AP1S3, CCDC121, LYSMD2, FNDC3A, IRAK3, MPHOSPH6, NRP2, DLG3, IFIH1, ASRGL1, CGREF1, EIF2S1, SEC14L1, AFAP1L1, AK4,
CA2, PMP22, ENO2, BMP8B, PIK3AP1, FAM13A, TSPAN33, ATL1, CYGB, H3-3B, PPP2R3A, PDCD4, SEMA4F, DCTN4, PARP9, C12orf56, SLC7A10, RNF180, EPB41L1, TFAM, PNRC2, POMK, PLAGL1, STING1, MYO5C,
TCEA3, GNPDA1, SMIM3, TUB, SLIT1, CENPQ, STAT1, SLC40A1, DDHD2, MIMS2, ASB9, TPM4, SASH1, WDR12, VTA1, PFKFB4, ADAM33, ALPP, PCYOX1L, RHBDL2, SLC44A1, NFASC, ACADSB, MYD88, HES2,
PPM1E, NWD1, MX1, FAM177A1, MROH6, RAB11FIP1, RTN4RL1, MTMR12, PTGS1, RRAGD, RIGI, LGALS8, PALLD, PPARA, NR0B2, KREMEN1, TDRD5, SCD, CYP2U1, SPAST, ZCCHC24, IGF1R, TMEM200B, NMNAT3, KCNK3,
RNF144A, PPM1H, TANC1, SORD2P, RBP7, CHMP7, DSCC1, KLHL15, TP53INP1, OVOL2, FGFR4, ALDOC, IFIT2, SESN1, AIF1L, SCML2, RIMS3, C2orf72, VASH2, SLC6A17, ADAM22, TRIM6, WASHC2C, CHMP4B, PPFIA4

Gene set: Klf7 Pancreatic Adenocarcinoma Pdac GSE107184 1
Study: GSE107184
